# NG25_LS 180

Organism: Homo sapiens
Source: Harmonizome dataset Tahoe Therapeutics Tahoe 100M Perturbation Atlas
Set type: drug perturbation
Association: gene-drug perturbation associations by differential expression of gene following drug perturbation
Measurement: gene expression by RNA-seq

NG25 perturbation in LS 180 cell line (Tahoe Therapeutics)

Increased expression (100):
HSP90B1 MUC6 PTMA FAT1 EZR LMO7 ASPH PHLDA1 TXNIP MT2A LDHA SLC2A1 EXT1 SOX9 VEGFA MYO1E LOC102724023 ATP1B1 ATP2B1 PCBP2 PSD3 AREG BAIAP2L1 ZSWIM6 TPM4
GAREM1 MED13 RPL3 SPTBN1 EMP1 GLS2 ERRFI1 TPM3 TNFRSF21 MBNL1 CALR AKAP13 PITPNC1 AFF1 PPP1R15A LGALS3 FNDC3B FOSB POTEF P4HA1 EGFR PPP3CA EREG FOS RPS18
MCL1 LGR4 CRIM1 ANXA1 ITGA6 UGCG NDRG1 NAB1 LAMA4 CEACAM5 MARCHF3 UNC13B WHRN SLC12A2 MYO5B TES MUC17 ITPRID2 LOC112694756 TFF1 P4HB LMNA USP6NL SIK3 CLCN3
KMT2E SLC38A2 EPS8 YWHAH QSOX1 OGDH MPRIP KLF6 TCF7L2 CRY1 JARID2 SQSTM1 ARHGAP21 SPTAN1 CLDN4 RCOR1 PARD3 TJP1 PPARD ZFP36L1 TSC22D2 PKM RORA APLP2 JUN

Decreased expression (100):
HSP90AA1 NPSR1 GAPDH ITPR2 GPHN NALF1 PTPRR RPL35A MDM2 RNF43 HSPA5 ALCAM TNS4 HSPD1 HSP90AB1 RPS6 TPT1 CEMIP FHIT BCKDHB EPCAM PNISR VCL RPLP2 SLC7A11
NRXN3 MECOM RPL34 RPS24 TMSB10 RPL11 RPL36 NAALADL2 RPL23 RPLP1 RPS19 TAS2R14 GCC2 RPL13A H1-0 SCD FOXP1 HSD17B12 RPS29 ARL15 AHNAK RBM39 RPL9 ANK3 PIGR
RPL5 NFIA RPS21 CACNB2 RPL37A ZBTB20 CCSER1 RPLP0 SAMD5 FRMD5 RPS3 CASK TFRC FTL NIPBL RPL19 ANXA3 RPL12 PAN3 FAF1 BACE2 HIBCH VDR RPL37 ZNF518A
DLGAP1 ARB2A MMP12 RFX7 TAF1D COMMD10 RBM25 VDAC1 ZNF292 INSIG1 HNRNPH1 OGA ITFG1 NCOR1 ARF1 SERINC5 PRRC2C UQCRB MON2 FOXP2 RPL32 RPL4 ARID5B KLF3 CDK6
